Organism: Homo sapiens
Source: Harmonizome dataset NIBR DRUG-seq U2OS MoA Box Gene Expression Profiles
Set type: drug perturbation
Association: gene-drug perturbation associations by differential expression of gene following drug perturbation
Measurement: gene expression by RNA-seq

Increased expression (4):
TRMT112, LSM7, MDK, TRAP1

Decreased expression (12):
RPL11, FTO, SRSF4, TP53BP1, RAI1, NFKBIA, CCDC50, B2M, HNRNPDL, LRRC37B, LSG1, EMC1

Gene list: BB-18-OM53_1uM
Dose=1uM, 1-{(S)-3-[3-(4-Chloro-phenoxy)-azetidin-1-yl]-1-hydroxymethyl-propyl}-3-(5-cyclopropyl-2-methyl-2H-pyrazol-3-yl)-urea, Chemokine CCR3 Antagonists targeting CCR3 (Novartis, 10127259)
Link: https://pubchem.ncbi.nlm.nih.gov/compound/10127259
